Organism: Homo sapiens
Source: Enrichr library LINCS L1000 Chem Pert
Set type: genes differentially expressed after treatment with a drug or compound
Resource: https://clue.io/

Up-regulated or higher (28):
TCERG1, SH3BP5, ATXN10, ADRA2B, ATP2B1, FAM149B1, JPT2, AHCYL2, CRY2, GPR22, LRP3, CAPRIN1, ANKRA2, HIP1R, HS3ST1, CCR9, CARMIL1, IQGAP1, CHRNG, CTBS, BCR, NRF1, CRTC3, PRPF18, ARID5B,
BCLAF1, CDC40, BMP3

Down-regulated or lower (2):
- HMOX2 (heme oxygenase 2)
- ALDH6A1 (aldehyde dehydrogenase 6 family member A1)

Gene set: CPC012 MCF7 6H-BRD-K28610502-10.0
